Gene set: sulfadoxine-7205
Species: Homo sapiens
Database: Harmonizome dataset CMAP Signatures of Differentially Expressed Genes for Small Molecules
Set type: small molecule perturbation
Association: gene-small molecule associations by differential expression of gene following small molecule perturbation
Measurement: gene expression by microarray

Increased expression (100):
GRM8 ZNF350 CRYBB2P1 TAF1C TAT BMP6 PLEKHM1 CLBA1 PHLDB1 SH3BP2 MRM1 LIG4 NCOR2 AK2 UBXN1 HFE IGHA1 EXO5 LTBP2 DDIT3 AKAP7 PRPH ORAI2 NCOA2 GRPR
SLC1A7 GSTCD THOC5 IL2RB SDHB ZNF136 OVOL1 ALDH6A1 LIMK1 VAMP2 POU5F1B ERCC6 UTP18 ITPKB PEX26 KDM6A LAPTM5 NCR2 MNDA SYNGR1 KLHL22 SOX9 NIPAL2 EXT1 BAZ1B
CXCR4 ZNF324 DNAL4 RECQL5 PDGFB RPS4Y1 VPS9D1 TBC1D17 RCHY1 RALGPS2 PXDC1 RGS6 NME5 SCN4A LSM14B C8ORF60 THBD DENND1C BBS9 CLGN KIAA0087 HOXC8 CCRL2 ZNF222 PAX2
ACTN1 TLE4 APBA2 RGS12 PRF1 CSTA ELL RARB KMT2A TAF4B WIZ SIRT3 ATM CR1 CA1 DNAAF11 NDRG2 NUP88 INS SEMA4A KIAA0319L CELSR1 DHODH TOP3A CACNB4

Decreased expression (99):
MCOLN3, COCH, KLHL21, PACS1, WDR4, TLN1, ZBTB48, TUBG2, ZNF668, EHHADH, CDR2L, ELOVL4, RSPH14, RTL10, SEC22A, ATG9A, H2BC4, FAAH, SLC25A10, SLC41A3, PCDHB3, ENO2, ZC3H12A, CNNM4, FHIP2B,
CFD, FAM131A, PSTPIP2, DENND4A, MYH9, TICAM1, TM7SF3, MOSPD3, NRSN2, EEA1, MAST3, PTK6, TTC23, CDK3, SPSB1, LHX1, PARD6A, GLS2, ARID3A, IL17RA, PCDHGB5, STBD1, ADRA2C, EGLN3, S100A4,
FBRS, ZNF211, SNAPC2, CEBPA, KLHL26, LAMA3, RAB8B, IREB2, EOGT, CHMP6, NBEAL2, LRRC20, SPRYD7, BAHD1, NACA2, MKS1, IRF6, REEP4, SULT2B1, TBX19, SERPINA3, CNGB3, ZNF205, KCNMB4, CDK20,
NDRG1, SEC61A2, ZNF492, MICAL3, CEMIP2, CAPG, HLA-DRB1, SLC68A1, C1orf159, CTAGE9, ZNF672, PIK3R2, GMEB1, MBIP, ZNF268, TRAPPC14, ASB7, CHKB, USB1, H2BC17, CCZ1B, TESK1, SLC16A2, PDPR
